# GSE179693,GSE179694 4 V 2 PANOBINOSTAT HUMAN

Organism: Homo sapiens
Source: Enrichr library RummaGEO DrugPerturbations 2025
Set type: genes differentially expressed after treatment with a drug or compound
Resource: https://rummageo.com/

Up-regulated or higher (554):
PRAG1, CFI, RTBDN, LZTS1, EFCAB12, SMIM1, BORCS6, INPP5F, LARP6, PHAF1, JARID2, DNAJB5, NXF1, SLAIN1, VCL, CDKN2D, GAB2, COL2A1, TMOD1, CLCN4, LHX1, HEXIM1, FAM43B, INAFM2, CCDC160,
STK4, TAOK3, EXOC8, FGF19, FOXO6, TMEM151A, COX6B2, NKX2-8, TOX2, PCP4L1, RHEBL1, LYPD3, LUZP1, DLX3, METAP1, SPEF1, SLU7, SIRT4, HYCC1, GUCY1B1, LYSMD3, LRRC32, DUSP10, FOXC2, LOC102724023,
GPAT3, WDR91, NCEH1, ELOVL3, MNX1, RGS9BP, CHAD, RNF114, CRY1, AVPI1, ELOVL4, PLEKHM1, PROC, RIMS3, SATB1, HEYL, MARCHF8, DYNLL2, MAX, SLC38A12, BIK, MAGI3, STK17A, PVRIG, RAP2A,
DUSP4, ARL13B, SH2D3C, PTPN1, EXT1, CHMP1B, OXR1, WDCP, SP5, KCNMB4, PALM2AKAP2, SUCO, TAFA4, PLEKHO2, OVOL2, EFNA3, TPRG1L, ABTB2, PHETA1, CDKL2, SLC25A27, PFKFB4, NFKBIZ, ARL6, KLHDC8B,
SLC40A1, EPOR, ATOSB, SAMD14, PTGDS, LIMA1, NGFR, TACC1, FGD6, POC1B-GALNT4, MARCHF10, HEY2, GATM, SIPA1L2, ARID3B, ZNF277, ITGA2B, CGB1, TESK2, PPP1R14C, DOP1A, GTF2B, ARID5A, TCP11L2, PPP1R15A,
DRC10, VAMP1, FBXW7, NATD1, ABHD6, SPATA7, RFX2, PRND, CCNA1, ST3GAL1, ISM2, SFXN3, WNT7B, PI4K2A, HAL, OTUD1, OLIG2, RAET1G, PTPRH, STYK1, ABLIM3, KIAA0586, DHRS2, RASSF4, KIF3A,
FOSB, ESS2, VMP1, GSKIP, NEDD4L, OSBPL2, RPRML, TENT5C, ZNF467, ATP8A1, ENTPD3, AFAP1, POM121L2, TSHZ3, PARD6B, WDR47, PER1, CDC14A, HBEGF, CCPG1, ENTPD7, TNNI3, HABP4, AHNAK2, MAP6,
MARCHF9, ATG101, TUFT1, STK38L, ZBTB48, PBXIP1, ARID4A, TMTC3, CHGA, CREB3L2, ABCG4, SERPINE2, ARL6IP1, EZR, WDR19, SAP30L, TIPARP, MOGAT1, WNT11, ERRFI1, KLHL28, TMOD2, STX5, VGLL2, ARL4D,
XKR7, CCDC110, PRR15, DYRK3, PGF, PLA2G15, ONECUT2, IKZF1, CYTH1, ANKRD42, TNFSF9, SPMIP8, ANKRD34B, IQUB, NEK2, SLC25A44, RAP1GAP, HRH3, KIZ, KHK, PDZD7, MT1F, MARCHF3, MAPK14, IL4,
PACC1, AZIN2, CACNA1G, TNIK, CNKSR3, RMC1, AKTIP, RAX, H2AC1, TENT4B, RTN2, ZNF521, SMAD3, SNX30, PLCXD2, CDKN2B, ELL2, CADM2, SLC16A11, MSRB1, PGPEP1, RAMACL, GOLGB1, ANKRD13A, VASN,
WNT16, THEMIS2, SLC8B1, TMEM74, CASTOR1, RTL1, FAM167A, DHH, LYSMD4, SNCB, SDSL, MXI1, CHKA, C2CD2L, CFAP184, IER5, FOS, POU4F1, ANKRD63, SYNJ1, PMM1, KCNC3, EDRF1, GPR176, PCDH18,
SH3BP5, TOX4, PSD2, PELI2, KLHL25, GRID2IP, CALHM5, RNF144B, RPL3L, C9orf72, LGR4, RNF112, HSPA1A, MYBL1, ZNF512, THSD1, H2AC25, VSIG10L2, ZNF589, TMEM121B, GADD45B, PHOSPHO1, RAB3A, PARM1, NKX3-2,
ZNF488, GNB1L, CCDC184, DPF3, PGBD1, LRAT, PPFIA4, FANCM, PRKAB2, ARHGEF3, BBS12, MAPK8IP1, C7orf57, MRTFA, NSUN7, MOB2, HSPA2, NR4A1, ZNF774, RGS14, SH3BP5L, TBC1D3G, EFCC1, TWSG1, HS6ST3,
ATG4A, RIIAD1, LINGO4, C8orf88, C21orf91, GAD1, DENND3, RND1, SHOC2, SNAPC1, HBP1, FOXO1, TBXA2R, CCDC186, TBC1D10A, NR2E1, DEPP1, WDR44, UBTD1, HYCC2, SP9, SYT1, NPHP1, BCL10, MT1X,
MARK4, SOCS3, BCAN, SGTB, CRACR2B, NKX2-3, SAMD9, ISL2, MAPRE3, FOXD1, NKX6-1, LURAP1, JCAD, KIF16B, IFNGR1, NUMBL, HID1, CCDC32, RIOK3, NXPH4, PLEKHH2, TRAFD1, AFTPH, MOK, FRMD8,
SYT5, AKAP5, DMRT2, ORC4, CCNYL1, PLEKHH3, KIF5A, MT2A, SEMA7A, HPCAL4, PPP1R3B, EHD1, SNN, PEDS1, AHR, CYB5R1, C11orf96, TUBB4A, CDK2, CCDC28A, POU3F1, DDIT3, SLC25A42, GPRIN3, EFNA4,
KLHL26, ANKRD35, BMP4, SYN1, MOGAT2, CLASP1, LONP1, FAM174A, C1orf52, MLF1, PXK, TRIM38, BCORL1, STK17B, RGS2, FLRT3, TTC21A, MIGA2, UBE3D, H1-0, GABARAPL1, TMF1, PITHD1, MAP3K14, PCDH9,
TUBB2B, ZFHX4, SUSD6, CDK5R2, AMIGO2, MISP3, PIP4P1, KIAA0513, NCKAP5L, SLITRK6, INA, SPSB4, KIF21B, JMJD6, VWA5B2, GADD45G, KLHDC10, CTTNBP2NL, IFIT1, CYP26A1, TUBB2A, PELI1, HSPA1B, FAM131A, CITED2,
CIMAP3, CDKN1C, NCOA7, TXNIP, EBF3, RASSF10, CNNM4, CEP76, KCNH2, MICA, IRGQ, HPCAL1, STARD5, ANKRD33B, ZSWIM6, FOXA3, SLC8A2, TMEFF2, PPARD, CDC42EP3, CGRRF1, SLC30A3, EN2, SAMTOR, TRIP10,
GNAI1, TRIM62, IL16, ZNF703, JUN, USP35, GALM, NOS1AP, KATNA1, ZNF540, NUDT19, H2BC26, TIMP3, CTIF, SLC60A2, GJB2, STX12, LRRC8E, OSR2, CXCR4, LHX2, CDKN2AIP, RASAL3, DENND2C, CHRM4,
ZNF536, MACO1, FOXO4, FHIP1A, EPHB3, PRDM6, THBS1, KNDC1, MEF2C, BMF, FGF11, PCDH1, AGFG2, TRNP1, DNAI1, CCDC112, TNFRSF11A, ITPRIP, MAP3K8, TGFBR3, PGM2L1, AFF1, GRHL1, RASGRP2, NFKBIE,
ENTREP1, DAAM1, EML4, DAPK3, MLLT3, LMBR1L, RAB3D, TENT5B, CASP9, SRRM3, HSD17B4, RUBCN, SMIM10L2B, CYLD, FAM53C, SV2A, SESN3, MXD1, RALGAPA2, RASD2, ALAD, SLC2A4, PRPH2, TYW1B, SNAI1,
RAB33B, KCTD9, ACBD7, CDPF1

Down-regulated or lower (421):
PRRC2A, HCFC1, RPRD2, WDR82, PYM1, AKAP10, NCOA5, ZC3HAV1L, SETD1B, DEPDC1, PIGW, SUV39H1, CAPRIN1, THAP1, TADA1, ZNF865, TMEM80, ZNF577, FADD, KAT5, AEN, TNKS, NDST1, DNMT3A, ZBTB45,
KICS2, RBM15B, ZNF783, ILF3, TSEN2, KEAP1, NUFIP2, CYREN, SRRM2, WDR43, SOCS6, INTS6, SLC19A1, UBE3A, CCDC97, TASOR, ZNF561, SMG9, BAZ1B, ZNF236, RNF44, HOXB9, TNRC18, CLOCK, KLHL11,
POGZ, MID1IP1, RNASE12, NSD1, LRFN4, GABPB1, TADA2A, PROSER3, NR2C2, CRTC1, GMEB1, FDXACB1, BRD2, TMEM11, CDC25A, ZC3H4, SLC71A1, VRK2, TTI1, E2F3, CTPS1, PDIK1L, ZBTB1, ZMYND8, MED18,
SRSF4, CCDC137, TP53RK, ADNP, BICRAL, POGK, RAVER1, LANCL2, ASXL2, FAM20C, LIPT2, NUP50, GABPA, RBM5, ZNF710, CDC42SE1, ZNF718, ZNF335, AHCTF1, PAXIP1, NEK8, ZNF565, ZNF584, JADE1, DDX6,
MIURF, SMIM44, EPHA7, DCAF8, MLLT10, ARID2, RBM15, SUV39H2, ZNF239, UFSP1, CNOT3, XBP1, BCLAF1, JRK, ATXN7L2, TTLL4, HNRNPUL1, S100PBP, HOXC8, TDRD3, LUC7L2, MTPAP, S100A1, ZNF649, LRIF1,
DHX30, GEMIN4, PATZ1, MYC, SLC25A15, KDM2B, PRKAA1, ING5, SPRYD4, KMT5B, COA7, PRR7, FOXN2, ACOD1, ZNF317, ZNF592, CHTF8, N4BP2, GPATCH4, PPRC1, ARMC6, MBLAC2, PRDM15, DGCR8, KMT2D,
FAM193A, PLK1, INO80, COIL, PPP1R27, PUM2, ZBTB37, SPTBN2, GINS3, USP24, ZNF574, PPP1R8, DOT1L, ZBED1, ZNF668, TMEM250, NFKBIL1, MEPCE, OXLD1, TUSC1, B3GALT6, ZFP1, AKAP8, UBAP2L, CTBP1,
MYO19, PHC3, SRSF6, BOLA1, TMEM68, TFAP4, PHF2, TENT4A, UCK2, ZNF362, ZNF33A, ZFP30, FKRP, IRF2BPL, TIGD5, GPT, PRDM11, ZFY, KCTD15, SOX2, SMIM45, LRRC41, BRPF3, WIZ, TRRAP,
DENND4B, RMI1, PANK1, EXOSC4, PHF19, CFLAR, WDR33, ZNF414, KDM8, ZNF785, ZNF629, EXOSC6, LZTS2, AP5S1, CPSF7, ZFP91, UBTF, BRD1, NSUN4, WDR81, WNT3, ZNF628, FANCF, SETDB1, ZNF616,
MAPK1IP1L, EPC2, JADE2, EIF4A1, DHX35, GTF3C4, KMT2B, UNK, MTCL2, ZNF507, TBC1D3I, ZNF33B, SIAH2, ZXDB, GLYCTK, POMK, PPAN-P2RY11, UNG, MTMR1, PTBP1, ZNF202, LTAP1, ZNF532, TRIM8, AP5B1,
NR2C2AP, GDNF, RTL6, NUCKS1, ZFAT, PTPN23, PRDM10, ZNF146, CCNT2, RAD23B, ZNF562, ARMC5, NME6, TIGD6, TADA2B, LRP8, TNPO2, SRCAP, ZNF724, STRN4, TSSC4, SLC7A1, TRIM65, EFS, GTF3C2,
ZBED5, MAP2K7, LIN9, CCNJ, ZNF573, SEMA4C, XIAP, ZBTB2, ZNF652, ZNF24, EIF4E, YTHDF2, FIZ1, MZF1, YJU2, POM121C, EP300, KAT14, UBE2R2, ACTMAP, MIER2, MICALL1, TTC4, ZNF837, ZBTB14,
PPP4R3A, CSKMT, USP22, XPO1, ZNF639, MDM4, RNF214, PRR12, IPO7, NRDE2, PPP1R10, KAT6B, TMPO, ZNF777, SENP6, NUP62, CCDC102A, SFMBT1, ZFR, ERCC6, CCAR1, SCAF8, EPC1, INO80D, ZMIZ1,
TAF1D, QRICH1, CSTF1, CHCHD4, ELP6, TFDP1, KDM3B, HOXC11, EIF3A, NFX1, SIAH1, TUBGCP5, NR1H2, CREBBP, RREB1, C1orf174, PIGO, TOE1, ZNF614, RBM14-RBM4, RAN, NOP56, AJUBA, NAA25, NUP153,
NFKBID, DUS3L, CCNT1, TAF7, BPTF, HECTD1, SGF29, ZZZ3, NACC2, HMGXB4, ZCCHC3, ANKRD65, BEND3, NCS1, FAF2, TBKBP1, SF1, ZNF142, ANKRD40, RNF169, FBXL22, MCPH1, TMEM87A, LARP1, DCAF1,
HNRNPA1L2, C1orf216, PITPNM2, DPEP3, HOOK2, TGFB2, ZNF8, TSKU, PEX26, HNRNPAB, PLD6, ZNF746, ZNF692, KAT7, ZNF623, SETD5, CHTOP, ZNF689, KANSL1, RFX1, CDC7, NXT1, LRIG3, SCAF1, ZNF341,
ZNF407, ATN1, ADAT2, USF3, TIAL1, MSL1, URGCP, ZFX, SLC1A5, UGT1A8, PYGO1, ZNF121, PHF23, POLR3D, MAZ, FOXK2, GMEB2, ARID1A, LSM14B, CTCF, ZNF787

Study: GSE179693, GSE179694
